Organism: Homo sapiens
Source: Enrichr library RNAseq Automatic GEO Signatures Human
Set type: genes differentially expressed between conditions of a GEO RNA-seq study

Up-regulated or higher (250):
ABCA1, ABHD3, ABI2, ADAM10, ADAM22, ADD3, AGTPBP1, AHCYL2, AHSA2P, AKAP9, ANKMY2, ANO6, AP3B1, APAF1, APBB2, ARB2A, ARFIP1, ARHGAP26, ARHGAP5, ARHGEF12, ARID4A, ARL15, ATOSA, ATP10D, ATP2C1,
ATP7A, ATP9B, AZI2, BBS12, BBS9, BCAP29, BLOC1S6, BLTP1, BNIP3L, BRD4, BRD8, C4orf33, CA13, CALCOCO1, CALCOCO2, CAMSAP2, CARD8, CCDC122, CCDC136, CCDC14, CCDC146, CCDC171, CCDC186, CCNDBP1, CCNG1,
CCNG2, CCPG1, CCSAP, CDK19, CDKN2C, CLASP1, CLDND1, CLIC4, CLTCL1, CMTM6, COG6, COL4A3, COL4A4, CPD, CREBRF, CSNK1G3, CUL4B, DMXL1, DNAJB4, DOP1B, DPY19L4, DPYD, DSE, DZIP3, EIF1B,
EOGT, ERCC5, FAM227B, FAM8A1, FBXO33, FCHO2, FGD6, FRRS1, FRYL, FSIP2, GCNA, GDF11, GFPT1, GLS, GNPTAB, GNS, GOLGA8B, GOLGA8N, GOLGB1, GOLM2, GOLPH3L, GPR137C, GSK3B, HBB, HBD,
HBP1, HERC2P2, HERC4, HERPUD2, HEXIM1, HSD17B11, IFNAR1, IFT80, IL10RB, IQGAP1, ITGAV, ITM2B, JAK1, KANSL1L, KAT2B, KCNMB4, KDM7A, KIF1B, KIF3C, KIZ, KLHL24, KRABD5, LAMP2, LIMA1, LMO4,
LRRFIP2, LYST, MAN2A1, MAP1LC3B, MAP4K3, MBNL2, MCU, MEGF9, MICU1, MINDY2, MKNK1, MLLT3, MORC3, MOXD1, MTRNR2L12, N4BP2L1, N4BP2L2, NAB1, NCOA2, NCOA7, NEDD4, NEK7, NLK, NPC2, ODF2L,
OSTF1, OTUD1, PAIP2B, PAPSS1, PAXBP1, PCMTD1, PDE4DIP, PEAK1, PGAP1, PHF3, PHTF1, PLCL2, PLEKHH2, PLEKHM3, PPIP5K1, PRCP, PTAR1, PTPN12, PTTG1IP, RADX, RALGAPA1, RALGAPA2, RANBP9, RAP2A, RB1,
RB1CC1, RBMS2, RCBTB1, REEP3, RFX3, RNFT1, RP2, RRM2B, RSRP1, RTN3, SAMD8, SBF2, SCPEP1, SCYL2, SECISBP2L, SESN3, SGPP1, SLC12A6, SLC15A2, SLC44A1, SLC6A16, SMARCD3, SOS1, SOS2, SPATA7,
SSBP2, SSBP3, ST8SIA4, STAM2, STAU2, STIM2, STK38L, STRN, SYNJ1, SYTL2, TCP11L2, TJP3, TMEM198B, TMEM59, TMEM60, TNKS2, TOR1AIP1, TP53INP2, TRAPPC6B, TRIM38, TRMT1L, TSPAN31, TTBK2, TUT7, TXNDC16,
UACA, UBE2H, UBL3, UBXN2B, USP53, VAMP4, VPS13B, VPS41, VPS8, WDR19, WIPF2, YIPF1, YPEL1, YPEL5, ZBTB44, ZC2HC1A, ZFC3H1, ZFYVE16, ZNF10, ZNF117, ZNF654, ZNF674, ZNF75D, ZNF83, ZSCAN30

Down-regulated or lower (250):
MTFP1 IKZF1 NEDD9 SLC38A5 MRPS11 RNF4 RAB44 POLR1C PFKP ZNF593 THOP1 RRP1 DNAJA3 SLC43A3 AARSD1 CCDC86 CD27 SERPINA9 SRPRA SEPTIN9 IGLC2 FASN KTI12 POLD2 UTP15
TNIP1 PER2 CIITA PRPF19 ABCF2 IGHM PGAM5 MRPL17 UBTF IFRD2 ST6GAL1 MCAT POLDIP2 MRPS23 MARS2 FTSJ1 SRSF8 FOXRED1 PSMC4 TIMM10 EIF3I UBE2M ACTB LRP8 CD84
SF3B5 ZMYND19 CDK4 IGLC3 CHCHD4 TUBA1C PRMT5 PES1 POLE3 PUF60 MMACHC LRRC59 DNAJC17 DNPEP POLR1A PTAFR LTB ZNF232 PHB1 CSK EIF5A PLEK NEK6 UBIAD1 MYBBP1A
PPIF NRROS DDX47 RPP38 EIF4A1 DDX56 PPRC1 SRM TOE1 PPARGC1B NOC4L ATIC ZNRD2 PTPN7 RFT1 PMM2 NOL6 IRAK1 ALYREF TTLL12 ILF2 IDH3B TIAM2 NDUFAB1 C8orf33
PRR3 TOMM22 EIF2B1 EHD1 ATAD3A TRBC2 TSR1 POLRMT ATP5F1B MPEG1 DPH2 COA4 UMPS CYC1 PRAMENP ACKR3 TLCD3A METTL1 EIF6 NOP2 IQSEC1 SYNGR2 FAM86C1P IL15RA SPMIP7
CD22 ABHD6 NHP2 MGLL LYSMD2 IFI30 BEND3 CALR RUNX3 RNASEH1 PDIA3 SCIMP PCBP1 UBE2G2 MCM5 MRPS2 SLC35A4 WDR77 DDX31 NOLC1 MFSD2A ISG20L2 TFEB NUCLEOLIN PPP1R14B
PSME3 TOMM40 CHD3 WDR74 PRMT1 MRTO4 PRPF31 SLC19A1 NCR2 COX10 NUP153 SDF2L1 WDFY4 MTA2 MRPL4 CD83 URB2 PNKD ADCY3 TNS3 ALG3 BLK GTPBP4 MRPS34 GRHPR
LST1 APEX1 TLCD1 EMG1 MRPS7 PA2G4 TRAF1 GINS3 DUSP5 EIF4G1 POU2AF1 DDX49 SNU13 JTB MRPL12 ALDH1B1 PTPN6 NLE1 AEN PIK3AP1 YRDC NUP210 MRPL20 PPP6R1 POU2F2
GEMIN4 STAT6 SASH3 C1QBP SIGMAR1 VARS1 SEMA7A TMEM11 TRIM14 CD37 TMEM138 TRAF4 PPAN FGR RRP7A IKZF3 WDR46 CLUH FAM86B1 PHF5A CD19 RRP12 NOP16 MFNG DCTPP1
SLC29A1 PSMA5 PPIB HNRNPF ANKLE1 WIPF1 GRWD1 DDX41 SLC39A4 TOMM34 EIF3D SLC35E1 NAXE PDCD11 MRPS12 MANEAL MIEF1 MSTO1 GRPR POLR2F IGHV1-69-2 PTK2B UBL4A ZBTB2 DUS1L

Gene set: Dominant-Negative Mutants Brd4-Specific Jq1 GSE92456 1
Study: GSE92456
